Organism: Homo sapiens
Source: Harmonizome dataset LINCS L1000 CMAP Signatures of Differentially Expressed Genes for Small Molecules
Set type: small molecule perturbation
Association: gene-small molecule associations by differential expression of gene following small molecule perturbation
Measurement: gene expression by L1000 assay

Increased expression (46):
- ALAD (aminolevulinate dehydratase)
- BDH2 (3-hydroxybutyrate dehydrogenase 2)
- BNIP3L (BCL2 interacting protein 3 like)
- CA2 (carbonic anhydrase 2)
- CAPG (capping actin protein, gelsolin like)
- CCDC28A (coiled-coil domain containing 28A)
- CCNG2 (cyclin G2)
- CDK19 (cyclin dependent kinase 19)
- CITED2 (Cbp/p300 interacting transactivator with ED-rich tail 2)
- CLIC4 (CLIC family member 4)
- DARS1 (aspartyl-tRNA synthetase 1)
- DEPTOR (DEP domain containing MTOR interacting protein)
- DHTKD1 (dehydrogenase E1 and transketolase domain containing 1)
- DUSP4 (dual specificity phosphatase 4)
- ERBB2 (erb-b2 receptor tyrosine kinase 2)
- ERBB3 (erb-b2 receptor tyrosine kinase 3)
- GOLGA8B (golgin A8 family member B)
- H1-10 (H1.10 linker histone)
- H2AC6 (H2A clustered histone 6)
- H3C10 (H3 clustered histone 10)
- HBP1 (HMG-box transcription factor 1)
- HSD17B11 (hydroxysteroid 17-beta dehydrogenase 11)
- IL6ST (interleukin 6 cytokine family signal transducer)
- IRX5 (iroquois homeobox 5)
- KDM3A (lysine demethylase 3A)
- LXN (latexin)
- MAOB (monoamine oxidase B)
- MXI1 (MAX interactor 1, dimerization protein)
- MYC (MYC proto-oncogene, bHLH transcription factor)
- NBR1 (NBR1 autophagy cargo receptor)
- PCMTD2 (protein-L-isoaspartate (D-aspartate) O-methyltransferase domain containing 2)
- PDCD4 (programmed cell death 4)
- PRKAR2B (protein kinase cAMP-dependent type II regulatory subunit beta)
- RAD23B (RAD23 nucleotide excision repair protein B)
- SH3YL1 (SH3 and SYLF domain containing 1)
- SLC39A6 (solute carrier family 39 member 6)
- SPATA20 (spermatogenesis associated 20)
- STAT6 (signal transducer and activator of transcription 6)
- SVIL (supervillin)
- TMEM123 (transmembrane protein 123)
- TPD52 (tumor protein D52)
- TXNIP (thioredoxin interacting protein)
- VIM (vimentin)
- WSB1 (WD repeat and SOCS box containing 1)
- YPEL5 (yippee like 5)
- ZMYND8 (zinc finger MYND-type containing 8)

Decreased expression (35):
HMGCS1, INSIG1, SERPINA1, FGL2, GALE, MAP2K3, SDC2, DNAJB1, EFNB2, ATF5, PHLDA2, STK17A, CDC25A, PAK1IP1, DDX3Y, HSPH1, HBEGF, MME, ATP5MJ, GLRX2, CCND3, PNP, GPNMB, HDAC9, JMJD6,
KCTD12, CORO1A, CCNE2, SPEN, PSMD11, CALM1, ATP6V0B, ZW10, SERPINF1, 1060P11.3

Gene list: BRD-K56343971_HY-10247_MCF7_6.0_h_10.0_um
